BRD-K33272502_DG-041_VCAP_6.0_h_40.0_um
Homo sapiens, Harmonizome dataset LINCS L1000 CMAP Signatures of Differentially Expressed Genes for Small Molecules

Set type: small molecule perturbation
Association: gene-small molecule associations by differential expression of gene following small molecule perturbation
Measurement: gene expression by L1000 assay

Increased expression (47):
ASNS, BBX, BTG1, CCNG2, CDH1, CHAC1, CLEC11A, COL4A5, CPB1, CRABP2, CSTA, DDIT4, DDX17, DYNC1LI2, EIF5A, FGF13, GARS1, GRB7, GSE1, HERPUD1, ITGB1, KRAS, LYN, MAN1A1, MDFIC,
NBPF10, OAT, OGT, PLAGL1, PTP4A1, RAP2A, SAT1, SLC2A3, SLC38A1, SLC7A5, SRRM2, TFPI2, TIMP3, TNNT1, TPSAB1, TRPS1, UGCG, VEGFA, WASHC4, WSB1, XBP1, YWHAZ

Decreased expression (30):
- 1060P11.3
- CCDC85B (coiled-coil domain containing 85B)
- CCDC86 (coiled-coil domain containing 86)
- CCL5 (C-C motif chemokine ligand 5)
- CCNE2 (cyclin E2)
- CD59 (CD59 molecule (CD59 blood group))
- CLU (clusterin)
- CSRP1 (cysteine and glycine rich protein 1)
- FABP5 (fatty acid binding protein 5)
- FEN1 (flap structure-specific endonuclease 1)
- GNAS (GNAS complex locus)
- IFITM1 (interferon induced transmembrane protein 1)
- INPP4B (inositol polyphosphate-4-phosphatase type II B)
- MAGEA12 (MAGE family member A12)
- MAGEA3 (MAGE family member A3)
- MAGEA6 (MAGE family member A6)
- MAT2A (methionine adenosyltransferase 2A)
- MMP7 (matrix metallopeptidase 7)
- MRM2 (mitochondrial rRNA methyltransferase 2)
- MT1X (metallothionein 1X)
- MYH11 (myosin heavy chain 11)
- NOP16 (NOP16 nucleolar protein)
- PPIF (peptidylprolyl isomerase F)
- PPP2R1B (protein phosphatase 2 scaffold subunit Abeta)
- PRPF19 (pre-mRNA processing factor 19)
- RRP8 (ribosomal RNA processing 8)
- SLPI (secretory leukocyte peptidase inhibitor)
- SRSF7 (serine and arginine rich splicing factor 7)
- TSPAN8 (tetraspanin 8)
- UAP1 (UDP-N-acetylglucosamine pyrophosphorylase 1)
